Set: CPC009 HEPG2 6H-BRD-K08463963-10.0
Species: Homo sapiens
Database: Enrichr library LINCS L1000 Chem Pert
Set type: genes differentially expressed after treatment with a drug or compound
Resource: https://clue.io/

Up-regulated or higher (80):
ACTG1, ADRA1A, AK2, ALDH9A1, ALDOA, AMIGO2, AMZ2, AP1M2, APBA1, AQP1, ARPC2, ASB4, ASXL2, ATG4A, ATP5F1D, AZGP1P1, BLTP1, BTD, C11orf71, CACNA1I, CAPZA2, CAV1, CAV2, CCL25, CDK19,
CHD8, CILP, CLEC1B, CMAS, CYLD, CYP51A1, DDX31, DICER1, DKK3, DNASE1L1, DOC2B, EBAG9, EPOR, ESR1, FOXC2, FOXD3, GAS2, GRM1, HAS1, HEBP1, HLF, HLTF, HOMER2, HSP90B1, HTR2C,
HTR3A, HTR5A, IL16, IL21R, INVS, KAZALD1, KIF18B, KIF5C, MELK, MYO1F, NALF2, NOSIP, NR0B1, NR0B2, NREP, NUP214, PGM1, PHGDH, PLEKHH3, PTK2B, RBMX, RFC2, RHOV, RNF34, SH3BP5,
SLC14A2, TMEM106C, TRIM13, UTP14A, ZNF586

Down-regulated or lower (42):
FGA, NMT1, AGPAT1, ABHD5, TGFB1, SHTN1, DGCR6L, DTNB, GM2A, ADCY2, FZD9, GGCX, ATP5PD, BLOC1S1, LRFN4, PDPK1, RENBP, HLA-F-AS1, PPIG, PTPN12, PTPRF, ADAMTS8, LDAH, DMP1, AQP1,
CLCNKB, ILK, IPO7, EIF5B, COPB2, CAPNS1, BAIAP3, HNRNPR, NRSN2, CPSF7, BEND5, ATP6AP2, GNL3L, RASGRP2, DTL, RAB11FIP2, CALM1
